Genes Down-Regulated In The Cortex Of zQ175 Neo- Mice Vs WT GSE123657
Homo sapiens, Enrichr library HDSigDB Human 2021

Study: GSE123657
Set type: gene signatures collected for Huntington's disease research
Resource: https://www.hdinhd.org/

Genes (608):
ABI3BP, ABR, ACAT2, ACOT11, ACSL3, ACSL6, ACSS2, ACTA1, ACVR1C, ADAM23, ADAM33, ADAMTSL2, ADARB1, ADCY2, ADGRD1, ADRA1B, AFAP1L1, AGMAT, AIFM3, AKAP13, AKT2, ALDH1A3, ALDOC, ALK, ALOX12B,
ANKRD33B, ANKRD63, ANO3, ANXA11, AOX1, AP1S1, APLN, ARG2, ARHGAP10, ARHGAP42, ARHGEF15, ARPP19, ARPP21, ARR3, ARSI, ASAP1, ASPG, ASPNAT, ATF6, ATP1A1, ATP1A2, ATP1B3, ATP2A2, ATP2A3, ATP2B2,
ATRAID, BAALC, BAG1, BBLN, BDNF, BNIP5, BOK, BRINP1, C1QL3, C2CD4C, CA10, CA2, CABLES2, CACNA2D3, CACNG3, CALM1, CAMK2A, CAMK2N1, CAMK4, CAMKK2, CAP2, CARTPT, CATSPERZ, CAVIN3, CBLN2,
CBLN4, CBS, CCBE1, CCDC3, CCK, CCKBR, CCN2, CCNG1, CD4, CD6, CDKN1A, CEP41, CHD4, CHGB, CHI3L1, CHN1, CHRM3, CHRNA3, CHSY3, CINP, CKMT1A, CKMT1B, CLEC11A, CLMP, CNKSR2,
COL15A1, COL20A1, COPS7B, CPLX2, CPNE5, CPNE9, CRH, CRHBP, CRIP2, CSDC2, CTNND1, CTXN1, CUX1, CX3CL1, CXCL14, CYP4F3, CYP51A1, DAGLB, DCLK1, DDIT4L, DDN, DESI1, DGAT2L6, DGKB, DGKZ,
DHRS3, DIO2, DIRAS2, DISP3, DLGAP1, DLGAP2, DLX6-AS1, DMKN, DNAH1, DNAJB5, DNAJC21, DNHD1, DOC2A, DPY19L1, DUSP14, DUSP18, DUSP6, DUSP7, EFHD2, EGR3, ELMO2, EMILIN1, ENC1, EPB41L5, EPHA10,
EPOR, ERBIN, ERC2, ERFE, ESRRB, ETNK2, EVC, EVC2, FADS1, FAM43A, FAM43B, FAM53B, FAM78A, FAM81A, FARP1, FAT3, FBXW7, FDFT1, FERMT2, FGF9, FGFR2, FGFRL1, FHL2, FMN1, FSCN1,
FST, FSTL4, FUT2, FUT2BP, FZD10-AS1, GABBR2, GABRD, GAD1, GADD45A, GADD45B, GASK1B, GCNT4, GDPD5, GFRA2, GLDN, GLRA1, GLT8D2, GLUL, GNAT1, GOLM1, GPD1, GPR139, GPR153, GPR26, GPR55,
GPR83, GRM4, GSG1L, GUCY1A1, GUCY2GP, H2AZ2, HABP4, HAPLN4, HECW2, HERC6, HEY1, HEYL, HIPK4, HJV, HMGCR, HMGCS1, HS3ST2, HSD17B7, HTR2A, HTR6, HTRA1, HTT, ID2, IER3, IFITM1,
IFITM2, IFITM3, IGFBP7, IGFN1, IGHM, IGSF9B, IL11RA, IL17RA, IL33, INF2, INHBA, INKA2, INPPL1, INSIG1, INTS7, IPCEF1, ITPKA, ITPR1, JCAD, JOSD1, KALRN, KASH5, KCNA1, KCNA6, KCNAB3,
KCNB1, KCNC1, KCNC3, KCNH1, KCNH5, KCNH7, KCNIP2, KCNIP3, KCNJ10, KCNJ12, KCNJ18, KCNJ9, KCNQ5, KCNS2, KCTD1, KCTD15, KCTD16, KCTD6, KDR, KHDRBS3, KIAA1549L, KIAA1614, KIF17, KIF22, KLF10,
KLHDC7A, KRTCAP3, L3MBTL1, LAMP5, LARGE1, LDHA, LDHB, LDLR, LEMD1, LEPR, LGI2, LGI4, LGR6, LINGO1, LIPG, LOX, LOXL2, LRATD1, LRRC26, LRRC32, LYNX1, LYNX1-SLURP2, MACIR, MAF, MAGIX,
MALAT1, MAP3K14, MAP6D1, MAPK12, MAPK4, MAS1, MCAM, MCHR1, MDFIC2, MEDAG, MEGF11, MEI1, METRNL, MFGE8, MICAL2, MICOS10-NBL1, MIR124-1HG, MMP15, MMP17, MOXD1, MRM1, MSLN, MSLNL, MTSS2, MVD,
MXRA7, MYBPC3, MYH7, MYL4, MYLK3, MYO5C, MYOD1, NAPA, NAPRT, NAT8, NAT8B, NBL1, NCAN, NECAB3, NEFL, NEFM, NELL1, NEU2, NFIL3, NGEF, NGFR, NIBAN3, NLK, NOL4, NOL4L,
NOS1AP, NPPC, NPR3, NPTX2, NPTXR, NPY, NRCAM, NREP, NRN1, NRN1L, NTRK3, NUDT18, NUDT5, NUPR1, NWD1, NXF2, NXF2B, OBSCN, OGA, OLFM1, OPRD1, OPRK1, OR4D1, OTOF, OTOP2,
OVOL2, P2RX6, PADI2, PAK1, PAK5, PAQR9, PCDHAC1, PCDHGC5, PCSK2, PCSK9, PDE5A, PDE7B, PDE8A, PDE8B, PDP1, PDZD2, PDZRN3, PENK, PEX5L, PI4KA, PIP5K1B, PKP1, PLA2G5, PLCG1, PLCXD2,
PLD5, PLEKHA2, PLEKHO2, PLK5, PLXNA4, PMEPA1, PMP22, POLQ, POSTN, POU6F2, PPME1, PPP1CA, PPP1R1A, PPP1R1B, PPP1R3C, PPP4R4, PRADC1, PRICKLE3, PRKAR1B, PRKCA, PRKCB, PRKCE, PRMT8, PROSER2, PRSS23,
PSD2, PSTPIP1, PTCH2, PTER, PTGIS, PTPRG, PTPRT, PTPRVP, PTPRZ1, QDPR, R3HDM1, RAB40A, RAB40AL, RAB40B, RAB6B, RASA4, RASA4B, RASD1, RASD2, RASGEF1B, RASGEF1C, RASGRF2, RASGRP1, RASL11B, RBM20,
RBP4, RFC5, RFLNB, RGL1, RGS20, RGS4, RGS7, RGS8, RIMBP2, RIMS1, RIN1, RNF8, RPH3A, RSPO2, RTN1, RTN4RL1, RUBCNL, RYR1, SALL2, SARAF, SBNO1, SCG2, SCN4B, SCUBE1, SEBOX,
SEMA3F, SEMA4A, SEMA5A, SEMA5B, SEMA7A, SEPTIN11, SEPTIN5, SERINC2, SERTM1, SH3BGRL2, SIAE, SIPA1L1, SIRPA, SIRPB1, SIRPG, SLC13A5, SLC16A6, SLC16A8, SLC17A7, SLC1A2, SLC23A3, SLC24A2, SLC27A3, SLC28A1, SLC30A3,
SLC38A3, SLC39A10, SLC4A11, SLC4A4, SLC7A4, SLC9A5, SLCO2A1, SLIT1, SLIT2, SLITRK1, SMAD7, SMURF1, SNAI3, SNAP25, SNTB2, SNX25, SORBS2, SORCS3, SORT1, SOWAHB, SPARCL1, SPCS3, SPHK1, SPO11, SPTB,
SSTR2, ST3GAL5, ST8SIA2, STAC2, STARD4, STARD8, STRIP2, SUN1, SUSD2, SV2C, SYNDIG1, SYNE1, SYNPO, SYT12, SYT13, SYT7, TAFA1, TAMALIN, TBC1D2, TBC1D8, TCAP, TCF19, TDG, TENM4, TESC,
THEM6, TIMCC, TLCD4, TMEM121B, TMEM128, TMEM132C, TMEM14A, TMEM231, TMEM37, TMEM74B, TMEM91, TMEM97, TMOD1, TMTC1, TNN, TNNC1, TNS4, TP53I11, TPM1, TPPP, TPT1, TPT1P8, TRIM37, TRPC6, TSNAX,
TSPAN11, TSPAN33, TSPAN5, TSPYL5, TTL, TTLL11, TTYH1, TUBA4A, TUBA8, TYRO3, UBE2QL1, UBTF, UGT8, VAMP1, VDR, VIP, VSIG2, VTI1B, VWA5B1, VXN, WNT10A, WNT10B, WNT7B, WWC1, YAF2,
YWHAH, ZBED5, ZBTB1, ZBTB18, ZBTB42, ZBTB46, ZDHHC22, ZNF395
